CPC017 SKB 24H-cyclosporine-10.0
Homo sapiens, Enrichr library LINCS L1000 Chem Pert

Set type: genes differentially expressed after treatment with a drug or compound
Resource: https://clue.io/

Up-regulated or higher (99):
- AAK1 (AP2 associated kinase 1)
- ADAMTS8 (ADAM metallopeptidase with thrombospondin type 1 motif 8)
- ADI1 (acireductone dioxygenase 1)
- ALG8 (ALG8 alpha-1,3-glucosyltransferase)
- ANAPC5 (anaphase promoting complex subunit 5)
- AP2B1 (adaptor related protein complex 2 subunit beta 1)
- ARMC6 (armadillo repeat containing 6)
- ASB4 (ankyrin repeat and SOCS box containing 4)
- ASMTL (acetylserotonin O-methyltransferase like)
- ASRGL1 (asparaginase and isoaspartyl peptidase 1)
- ASS1 (argininosuccinate synthase 1)
- ATP11A (ATPase phospholipid transporting 11A)
- ATP2C1 (ATPase secretory pathway Ca2+ transporting 1)
- ATP6V0C (ATPase H+ transporting V0 subunit c)
- BAX (BCL2 associated X, apoptosis regulator)
- CCDC30 (coiled-coil domain containing 30)
- CD80 (CD80 molecule)
- CDC42EP1 (CDC42 effector protein 1)
- CDH3 (cadherin 3)
- CLCNKB (chloride voltage-gated channel Kb)
- CRY2 (cryptochrome circadian regulator 2)
- CTNNAL1 (catenin alpha like 1)
- CTTN (cortactin)
- CYP2C9 (cytochrome P450 family 2 subfamily C member 9)
- CYP2R1 (cytochrome P450 family 2 subfamily R member 1)
- DDX60 (DExD/H-box helicase 60)
- DEFB1 (defensin beta 1)
- DNAJB2 (DnaJ heat shock protein family (Hsp40) member B2)
- DNTTIP2 (deoxynucleotidyltransferase terminal interacting protein 2)
- DRD2 (dopamine receptor D2)
- DTL (denticleless E3 ubiquitin protein ligase adapter)
- DTNA (dystrobrevin alpha)
- EIF4B (eukaryotic translation initiation factor 4B)
- EPHX2 (epoxide hydrolase 2)
- FOXI1 (forkhead box I1)
- FOXO3 (forkhead box O3)
- GCAT (glycine C-acetyltransferase)
- GDI2 (GDP dissociation inhibitor 2)
- GPR31 (G protein-coupled receptor 31)
- GRIN1 (glutamate ionotropic receptor NMDA type subunit 1)
- H2BC8 (H2B clustered histone 8)
- HAVCR1 (hepatitis A virus cellular receptor 1)
- HMGA2 (high mobility group AT-hook 2)
- HNRNPH2 (heterogeneous nuclear ribonucleoprotein H2)
- HSPA13 (heat shock protein family A (Hsp70) member 13)
- HYAL4 (hyaluronidase 4)
- IMPG1 (interphotoreceptor matrix proteoglycan 1)
- KAZN (kazrin, periplakin interacting protein)
- KCNF1 (potassium voltage-gated channel modifier subfamily F member 1)
- KCNK15 (potassium two pore domain channel subfamily K member 15)
- KCNK7 (potassium two pore domain channel subfamily K member 7)
- KPNA6 (karyopherin subunit alpha 6)
- KRT5 (keratin 5)
- LDB3 (LIM domain binding 3)
- LDLRAP1 (low density lipoprotein receptor adaptor protein 1)
- LHPP (phospholysine phosphohistidine inorganic pyrophosphate phosphatase)
- LIMCH1 (LIM and calponin homology domains 1)
- LMX1B (LIM homeobox transcription factor 1 beta)
- LOC339290
- MACF1 (microtubule actin crosslinking factor 1)
- MAP2K3 (mitogen-activated protein kinase kinase 3)
- MTF2 (metal response element binding transcription factor 2)
- MVB12B (multivesicular body subunit 12B)
- NPEPL1 (aminopeptidase like 1)
- NQO2 (N-ribosyldihydronicotinamide:quinone dehydrogenase 2)
- NRIP1 (nuclear receptor interacting protein 1)
- OGT (O-linked N-acetylglucosamine (GlcNAc) transferase)
- PEBP1 (phosphatidylethanolamine binding protein 1)
- PLXNA1 (plexin A1)
- PODNL1 (podocan like 1)
- POLR3F (RNA polymerase III subunit F)
- PPP1R14B (protein phosphatase 1 regulatory inhibitor subunit 14B)
- PPP1R7 (protein phosphatase 1 regulatory subunit 7)
- PRDM2 (PR/SET domain 2)
- PRPF18 (pre-mRNA processing factor 18)
- PSD4 (pleckstrin and Sec7 domain containing 4)
- PTMA (prothymosin alpha)
- RFPL2 (ret finger protein like 2)
- RFX1 (regulatory factor X1)
- RHOV (ras homolog family member V)
- RNASEH2A (ribonuclease H2 subunit A)
- SIKE1 (suppressor of IKBKE 1)
- SIRT3 (sirtuin 3)
- SLC22A1 (solute carrier family 22 member 1)
- SLC29A1 (solute carrier family 29 member 1 (Augustine blood group))
- SLC30A10 (solute carrier family 30 member 10)
- SLC38A7 (solute carrier family 38 member 7)
- SNHG20 (small nucleolar RNA host gene 20)
- SNTB2 (syntrophin beta 2)
- SPINK2 (serine peptidase inhibitor Kazal type 2)
- SPN (sialophorin)
- SRC (SRC proto-oncogene, non-receptor tyrosine kinase)
- TBXA2R (thromboxane A2 receptor)
- TMEM132A (transmembrane protein 132A)
- TRIB3 (tribbles pseudokinase 3)
- TRPM3 (transient receptor potential cation channel subfamily M member 3)
- UGCG (UDP-glucose ceramide glucosyltransferase)
- VIPAS39 (VPS33B interacting protein, apical-basolateral polarity regulator, spe-39 homolog)
- XPNPEP1 (X-prolyl aminopeptidase 1)

Down-regulated or lower (119):
ABCE1 ABCF3 ACOX1 ADAMTS7 ADAP2 ADO AFF1 AKT3 ANKRA2 ARFGAP1 ARHGAP33 ARID1A ARID3B ASAP3 ASGR2 ASMT ATF4 ATG3 ATP13A1 ATXN7L1 AURKA B9D2 BATF BBS7 CACNB1
CALM1 CASP1 CBFA2T2 CCDC25 CCDC7 CCDC81 CCDC91 CCHCR1 CCL17 CCL8 CD55 CD7 CDC14A CDKL3 CDKN1C CGREF1 CHRNA3 CIAO1 CIAPIN1 CLEC4M CNOT3 CNOT8 CREB3L1 CSNK2A1 CSPG4
CYLD CYSLTR2 DCAF6 DDX23 DENR DEPDC5 DICER1 DNAI2 DNAJC6 DPY19L4 DPYD EDRF1 EHMT1 EXT2 FGA FOXG1 FOXM1 FRMPD4 GCG GFPT1 GGA1 HADHA HBB HFE HLA-DMA
IFI44L IFT81 IGFBP1 IL22RA1 INPP4B ISG20 ISL1 LINC01565 LOC100134713 LPCAT4 NALF2 NAV2 NEDD4L NFIL3 NPHS1 NPHS2 NRP1 NUP133 P2RY14 PIGF PPAN PRRC2C PSME2 PTGDR R3HDM4
RAB15 RASGRF1 RBCK1 RETREG2 SGCB SLC35F2 SPRING1 TBL1Y TBX5 TESK1 TIPARP TRAM1 ULK2 ZNF783 ZNF79 ZNHIT2 ZNHIT3 ZNHIT6 ZSCAN2
